Organism: Homo sapiens
Source: Enrichr library LINCS L1000 Chem Pert
Set type: genes differentially expressed after treatment with a drug or compound
Resource: https://clue.io/

Up-regulated or higher (91):
- DUOX2 (dual oxidase 2)
- PTMA (prothymosin alpha)
- INO80B (INO80 complex subunit B)
- PPFIBP2 (PPFIB scaffold protein 2)
- NRXN2 (neurexin 2)
- CACNA1G (calcium voltage-gated channel subunit alpha1 G)
- SERPINB13 (serpin family B member 13)
- PPP1R14B (protein phosphatase 1 regulatory inhibitor subunit 14B)
- MVB12B (multivesicular body subunit 12B)
- CLINT1 (clathrin interactor 1)
- MARS1 (methionyl-tRNA synthetase 1)
- PSMD10 (proteasome 26S subunit, non-ATPase 10)
- PPIA (peptidylprolyl isomerase A)
- IQSEC3 (IQ motif and Sec7 domain ArfGEF 3)
- OSBPL7 (oxysterol binding protein like 7)
- RREB1 (ras responsive element binding protein 1)
- SLC3A2 (solute carrier family 3 member 2)
- PEBP1 (phosphatidylethanolamine binding protein 1)
- SYNRG (synergin gamma)
- RFPL2 (ret finger protein like 2)
- ACHE (acetylcholinesterase (Yt blood group))
- CREB3L1 (cAMP responsive element binding protein 3 like 1)
- MLEC (malectin)
- PPFIA1 (PPFI scaffold protein A1)
- DPF2 (double PHD fingers 2)
- PLXNA1 (plexin A1)
- RPL18 (ribosomal protein L18)
- SPICE1 (spindle and centriole associated protein 1)
- PSG3 (pregnancy specific beta-1-glycoprotein 3)
- PKLR (pyruvate kinase L/R)
- RPA1 (replication protein A1)
- GCLC (glutamate-cysteine ligase catalytic subunit)
- ARID4B (AT-rich interaction domain 4B)
- POLR2I (RNA polymerase II subunit I)
- SLC29A1 (solute carrier family 29 member 1 (Augustine blood group))
- TBC1D1 (TBC1 domain family member 1)
- NISCH (nischarin)
- TCEAL4 (transcription elongation factor A like 4)
- ATG9A (autophagy related 9A)
- CNPY3 (canopy FGF signaling regulator 3)
- HSPG2 (heparan sulfate proteoglycan 2)
- SOX11 (SRY-box transcription factor 11)
- PLPBP (pyridoxal phosphate binding protein)
- PATJ (PATJ crumbs cell polarity complex component)
- NCR1 (natural cytotoxicity triggering receptor 1)
- PKP3 (plakophilin 3)
- IPO9 (importin 9)
- WASHC3 (WASH complex subunit 3)
- CPD (carboxypeptidase D)
- SRC (SRC proto-oncogene, non-receptor tyrosine kinase)
- KIF22 (kinesin family member 22)
- PGGT1B (protein geranylgeranyltransferase type I subunit beta)
- NPRL3 (NPR3 like, GATOR1 complex subunit)
- KAT8 (lysine acetyltransferase 8)
- ETF1 (eukaryotic translation termination factor 1)
- FERMT2 (FERM domain containing kindlin 2)
- NPEPL1 (aminopeptidase like 1)
- PODXL (podocalyxin like)
- ZNF768 (zinc finger protein 768)
- KCND3 (potassium voltage-gated channel subfamily D member 3)
- ITCH (itchy E3 ubiquitin protein ligase)
- PLSCR2 (phospholipid scramblase 2)
- MOG (myelin oligodendrocyte glycoprotein)
- ABCA6 (ATP binding cassette subfamily A member 6)
- CNDP2 (carnosine dipeptidase 2)
- IGF1R (insulin like growth factor 1 receptor)
- REEP4 (receptor accessory protein 4)
- KNG1 (kininogen 1)
- ADAM28 (ADAM metallopeptidase domain 28)
- SOS2 (SOS Ras/Rho guanine nucleotide exchange factor 2)
- BMP1 (bone morphogenetic protein 1)
- POU4F2 (POU class 4 homeobox 2)
- ANAPC5 (anaphase promoting complex subunit 5)
- PMS2P5 (PMS1 homolog 2, mismatch repair system component pseudogene 5)
- GTF2H2B (general transcription factor IIH subunit 2B (pseudogene))
- IMPG1 (interphotoreceptor matrix proteoglycan 1)
- CCL2 (C-C motif chemokine ligand 2)
- SPINK2 (serine peptidase inhibitor Kazal type 2)
- TAPBPL (TAP binding protein like)
- SEC63 (SEC63 protein translocation regulator)
- DLD (dihydrolipoamide dehydrogenase)
- HUNK (hormonally up-regulated Neu-associated kinase)
- PRPF18 (pre-mRNA processing factor 18)
- PRX (periaxin)
- ZXDB (zinc finger X-linked duplicated B)
- PLCE1 (phospholipase C epsilon 1)
- SOD2 (superoxide dismutase 2)
- HTR3A (5-hydroxytryptamine receptor 3A)
- NPHP4 (nephrocystin 4)
- TFAP2A (transcription factor AP-2 alpha)
- IFT122 (intraflagellar transport 122)

Down-regulated or lower (34):
ABAT ABCF3 ABR ADCY2 AGXT APOE ATP5PO B4GALT7 BABAM2 BDKRB2 BMP2K CD7 CLDN14 DPT DSC3 ELOC FGA FNDC4 GH1 GORASP2 GTSE1 L1CAM L1TD1 NTRK2 PSMB10
RETREG2 RPP38 SLC25A16 SSBP2 SUB1 TMEM164 UBE2J1 WNT6 ZMIZ1

Gene set: CPC002 HA1E 6H-remoxipride hydrochloride-10.0
